Experiment: IKZF3 MUT MOUSE GSE12356 CREEDSID GENE 599 DOWN
Species: Mus musculus (genes given as human orthologs)
Database: ChEA3 benchmark signatures
Content: genes that go down after a single transcription factor is knocked out, knocked down or overexpressed (GEO study)

Genes (305):
ARPC1B ATP5MC2 CHORDC1 EIF3D SUMO2 ETS1 MYL4 ATP5PD RASSF5 ELOB ALDOA AHSA1 CENPA CDK2AP2 OAT GMFG PYHIN1 BLVRB RPL36 RPL27 RPLP1 TSC22D3 ENDOU CCT5 CFL1
GUCD1 VDAC3 EMID1 TRMT112 HSP90AA1 PKIG RPL36AL COX6B1 HMGB2 STMN1 BLOC1S1 CHMP2A RALY DYNLL1 PTP4A3 SLC1A5 CRLF3 NDUFA2 CSK COX4I1 POMP RPS21 ITPR3 CORO1A PHGDH
ACTG1 SNRPG RGS10 LTB RPL22 MKNK2 TUBA1A PDCD5 GRK2 S1PR4 ERO1A ARHGDIB TUBA1B COPS9 ESD GDI2 SERF2 SCAND1 PIM1 NDUFB6 CRIP1 RRM2B MRPL43 RPS27A GM2A
HSP90AB1 VCP MDH2 NDUFB8 RPL35A KLF2 H2BC13 METTL23 MTCH1 RPL8 RPL41 PPP1CC ERH RGS2 VBP1 EIF1 SNRPD2 SHISA5 H1-2 RPL35 DHX40 IL2RG MIF NME2 CNN2
NGDN RPL24 TNFRSF13C NDUFV2 PQBP1 ERP29 BANP ATP5PB ATP5MF BRK1 SH3BGRL3 BTG1 ABLIM1 H2AC25 ATP5F1E SCPEP1 PRKCB SARNP EEF1B2 HLX HADHA GGA2 EIF4H HIP1R TMEM71
PRELID1 NDUFB5 TPM4 CD74 PSMB10 HNRNPA2B1 NACA IFI30 ATP6V1F ARPC5L COTL1 RAG1 SOX4 SLC25A51 DMAC1 COQ7 DGKZ NPC2 EIF4A1 DTX1 TNFAIP8 FAM117A IGHM MPC2 VIM
SSU72 CHCHD2 HSPH1 LSM3 RPL14 SLC25A28 RPL18 RNH1 SARS1 ATP5F1B UBC S100A11 LXN ZFP36 PSMB3 HMGN1 TMSB10 FOS RPL22L1 CTSA CMIP UBE2V1 ACP5 TMEM223 CLK3
COX6C RPL12 EBF1 LIMD2 MYL6 RPL39 CAP1 SSRP1 PDCD4 RPS4X RPS15A AP2S1 RHOB CKS1B TMEM259 IVNS1ABP RPS8 CSNK2B NDUFA6 BLK RPS10 HEXB ARHGAP45 RASA3 MS4A1
RPIA H2AZ1 CTBP1 ASF1A RPL36A RPL21 CSNK1G2 RELN SNHG8 H4C3 TOMM6 RPL13 GSTP1 TLE5 SYK GNAI2 MYO1G EZH2 PPIA PRDX1 PITPNM1 ATF1 RPLP2 ELOF1 COX7A2
PPIB EIF3K SLC38A2 ACTB CAPG ARHGEF18 PPP1CA NDUFS3 SRGN HSP90B1 IRF8 RPS5 MGST1 RPS20 TRIM17 JUN RAB5C H2AX DNAJA1 AKR1A1 DUSP2 TEC MYL12A BUD31 CCM2
SMARCD2 CD79A HNRNPM H2AZ2 SNRPE NDUFS8 CHTF8 SUMO1 NDUFA3 EVL SPG21 MKI67 NFKBIA ICAM2 CYFIP2 CDKN2D AKNA RPSA HNRNPA3 DUSP6 RAI1 GRAMD1A B2M NDUFA11 RPS15
SEC11C MSN CNP TXNIP NDUFB7 EMC3 HINT1 DYNLRB1 VARS1 XRCC1 RPL13A PDE4B DDB1 DNAJC7 RPS24 CD2 FCRLA H3-3B UBE2S HSPA2 S100A10 HSPA8 CDK9 RHOH PDIA3
RERE RPS9 EIF3G MAP4K1 CKS2
